Gene list: CPC014 PC3 24H-r2146-10.0
Species: Homo sapiens
Database: Enrichr library LINCS L1000 Chem Pert
Set type: genes differentially expressed after treatment with a drug or compound
Resource: https://clue.io/

Up-regulated or higher (136):
- AAK1 (AP2 associated kinase 1)
- ABCA5 (ATP binding cassette subfamily A member 5)
- ACAP1 (ArfGAP with coiled-coil, ankyrin repeat and PH domains 1)
- ACTL7B (actin like 7B)
- ACTL8 (actin like 8)
- AFP (alpha fetoprotein)
- AKIRIN2-AS1
- AKR1A1 (aldo-keto reductase family 1 member A1)
- AKR1C2 (aldo-keto reductase family 1 member C2)
- AMDHD2 (amidohydrolase domain containing 2)
- ANGPTL2 (angiopoietin like 2)
- ANKRA2 (ankyrin repeat family A member 2)
- ANXA11 (annexin A11)
- ANXA2 (annexin A2)
- AOC4P (amine oxidase copper containing 4, pseudogene)
- AP1G2 (adaptor related protein complex 1 subunit gamma 2)
- AP1S1 (adaptor related protein complex 1 subunit sigma 1)
- AP2S1 (adaptor related protein complex 2 subunit sigma 1)
- APOE (apolipoprotein E)
- ARHGAP11A (Rho GTPase activating protein 11A)
- ARHGAP6 (Rho GTPase activating protein 6)
- ARID1A (AT-rich interaction domain 1A)
- ARIH1 (ariadne RBR E3 ubiquitin protein ligase 1)
- ATOSB (atos homolog B)
- ATXN2L (ataxin 2 like)
- BAP1 (BRCA1 associated deubiquitinase 1)
- BBIP1 (BBSome interacting protein 1)
- BCL7C (BAF chromatin remodeling complex subunit BCL7C)
- BEX4 (brain expressed X-linked 4)
- BFSP2 (beaded filament structural protein 2)
- BMP15 (bone morphogenetic protein 15)
- BRAP (BRCA1 associated protein)
- BTN2A2 (butyrophilin subfamily 2 member A2)
- C1orf116 (chromosome 1 open reading frame 116)
- C1QA (complement C1q A chain)
- C1QB (complement C1q B chain)
- CA14 (carbonic anhydrase 14)
- CACNA1D (calcium voltage-gated channel subunit alpha1 D)
- CACNG4 (calcium voltage-gated channel auxiliary subunit gamma 4)
- CACNG5 (calcium voltage-gated channel auxiliary subunit gamma 5)
- CALM3 (calmodulin 3)
- CAPN10 (calpain 10)
- CASQ1 (calsequestrin 1)
- CCDC59 (coiled-coil domain containing 59)
- CCL25 (C-C motif chemokine ligand 25)
- CCNA1 (cyclin A1)
- CCND2 (cyclin D2)
- CD4 (CD4 molecule)
- CD44 (CD44 molecule (IN blood group))
- CDC42 (cell division cycle 42)
- CDK13 (cyclin dependent kinase 13)
- CDK17 (cyclin dependent kinase 17)
- CEP290 (centrosomal protein 290)
- CHMP4A (charged multivesicular body protein 4A)
- CIAO3 (cytosolic iron-sulfur assembly component 3)
- CLPB (ClpB family mitochondrial disaggregase)
- COPS7B (COP9 signalosome subunit 7B)
- COPZ2 (coat protein complex I subunit zeta 2)
- CYP3A43 (cytochrome P450 family 3 subfamily A member 43)
- DENND5B (DENN domain containing 5B)
- DHRS12 (dehydrogenase/reductase 12)
- DNAAF2 (dynein axonemal assembly factor 2)
- DNAH3 (dynein axonemal heavy chain 3)
- DR1 (down-regulator of transcription 1)
- DSTN (destrin, actin depolymerizing factor)
- DYRK2 (dual specificity tyrosine phosphorylation regulated kinase 2)
- DYSF (dysferlin)
- EDA (ectodysplasin A)
- EHD2 (EH domain containing 2)
- ELK1 (ETS transcription factor ELK1)
- EPHA3 (EPH receptor A3)
- EPOR (erythropoietin receptor)
- FBXL12 (F-box and leucine rich repeat protein 12)
- FRY (FRY microtubule binding protein)
- GADD45A (growth arrest and DNA damage inducible alpha)
- GPR107 (G protein-coupled receptor 107)
- GREM2 (gremlin 2, DAN family BMP antagonist)
- GRK6 (G protein-coupled receptor kinase 6)
- H2BC4 (H2B clustered histone 4)
- HFE (homeostatic iron regulator)
- HIGD1B (HIG1 hypoxia inducible domain family member 1B)
- HOXA10 (homeobox A10)
- HTATSF1 (HIV-1 Tat specific factor 1)
- IL13RA1 (interleukin 13 receptor subunit alpha 1)
- INKA2 (inka box actin regulator 2)
- INTS1 (integrator complex subunit 1)
- ISG20L2 (interferon stimulated exonuclease gene 20 like 2)
- KCNK1 (potassium two pore domain channel subfamily K member 1)
- KIAA0753 (KIAA0753)
- KIF15 (kinesin family member 15)
- KLHL35 (kelch like family member 35)
- LAMA3 (laminin subunit alpha 3)
- LSM14A (LSM14A mRNA processing body assembly factor)
- LY75 (lymphocyte antigen 75)
- MAMLD1 (mastermind like domain containing 1)
- MAP2K2 (mitogen-activated protein kinase kinase 2)
- MAP2K5 (mitogen-activated protein kinase kinase 5)
- MARS1 (methionyl-tRNA synthetase 1)
- MEIS3P1 (Meis homeobox 3 pseudogene 1)
- MTMR7 (myotubularin related protein 7)
- NBR1 (NBR1 autophagy cargo receptor)
- NCR3 (natural cytotoxicity triggering receptor 3)
- NFIB (nuclear factor I B)
- NOP10 (NOP10 ribonucleoprotein)
- NPEPL1 (aminopeptidase like 1)
- ODR4 (odr-4 GPCR localization factor homolog)
- PAGR1 (PAXIP1 associated glutamate rich protein 1)
- PGRMC1 (progesterone receptor membrane component 1)
- PNP (purine nucleoside phosphorylase)
- POU5F1P4 (POU class 5 homeobox 1 pseudogene 4)
- PPP1CC (protein phosphatase 1 catalytic subunit gamma)
- PSIP1 (PC4 and SRSF1 interacting protein 1)
- PSMA7 (proteasome 20S subunit alpha 7)
- PTK2B (protein tyrosine kinase 2 beta)
- PTPN21 (protein tyrosine phosphatase non-receptor type 21)
- PTPRF (protein tyrosine phosphatase receptor type F)
- RAB3GAP2 (RAB3 GTPase activating non-catalytic protein subunit 2)
- RASA1 (RAS p21 protein activator 1)
- RASL12 (RAS like family 12)
- REX1BD (required for excision 1-B domain containing)
- SEC61A2 (SEC61 translocon subunit alpha 2)
- SHTN1 (shootin 1)
- SNTB2 (syntrophin beta 2)
- SRCAP (Snf2 related CREBBP activator protein)
- SZRD1 (SUZ RNA binding domain containing 1)
- TCAF1 (TRPM8 channel associated factor 1)
- TLCD3A (TLC domain containing 3A)
- TMEM97 (transmembrane protein 97)
- TRAPPC3 (trafficking protein particle complex subunit 3)
- UBE2C (ubiquitin conjugating enzyme E2 C)
- UBQLN2 (ubiquilin 2)
- UBTD1 (ubiquitin domain containing 1)
- VAPB (VAMP associated protein B and C)
- VCAM1 (vascular cell adhesion molecule 1)
- XK (X-linked Kx blood group antigen, Kell and VPS13A binding protein)
- ZNF443 (zinc finger protein 443)

Down-regulated or lower (139):
BLTP1, CDHR1, OXCT1, ERG28, ADAMTS9, FAM222B, KCNH6, CASP3, FBXO21, BICD2, CCHCR1, CCDC88A, GNB1, ENTPD1, MAU2, AASDHPPT, CDC16, AFF1, CCL18, TRMT5, C19orf53, ADCK2, FZD7, ESD, BDH1,
COPB2, RETREG1, DLEC1, DIPK2B, EMP1, CYP1A1, HNRNPH3, DHRS7B, DPH5, LAMB4, CREB3L1, HNRNPH2, GZMK, AQP1, HS3ST3A1, BCKDHB, CHL1, AMZ2, ARID4B, CRB1, PIN1, EIF4G1, AMACR, AHNAK, ATP6V1D,
IQSEC3, HLA-DMA, GABRR2, CRYBB1, GJA8, RBM48, MYO1F, ARPC5, MAP4K4, HLF, IARS2, FCMR, AP1M2, CCL5, NOC2L, B3GALT1, MAGOHB, GPR161, ADAM17, IL16, IL21R, CD52, AGER, NRAS, DNAH17,
APC2, STX4, ADRA1A, CCND1, RNMT, FZD1, BBS4, FXYD7, CCDC106, TP53BP2, FH, HLA-DRB6, DICER1, ACTR5, DMAC2L, OLFML2B, BHLHE40, TRIM2, ARL1, ACVR1, RBM15B, ASCL3, ATG9A, ADM, AKT1,
DCK, CAPZA2, TOP2A, APOBEC3G, RUVBL1, G3BP2, MYBL2, TARBP1, CDKN2D, CADM4, CRISP3, CLDN7, ERLIN1, GAP43, ZNF493, ASB4, STAT5B, MACF1, TMA16, PYGL, BRD4, NUP133, HLTF, ATF1, LBR,
MTCL1, HIP1, CARMIL1, BMP7, PDGFA, HILPDA, AKT3, LINC01565, CACNG2, GATA3, HEBP1, CFAP410, COX7A2, ANGEL2
